# CPC018 PHH 24H-cycloheximide-10.0

Organism: Homo sapiens
Source: Enrichr library LINCS L1000 Chem Pert
Set type: genes differentially expressed after treatment with a drug or compound
Resource: https://clue.io/

Up-regulated or higher (31):
C6orf62, CMC2, ITGB5, ITIH4, APBB2, JADE2, KCNK15, PRCP, ALX3, ARHGAP25, HEMK1, MAGEB2, TCTN1, CACNG5, TP53BP1, CCDC30, COPZ1, PTK2B, CHMP6, IKBKB, CYP4A11, KLHL21, CEP72, ASIC2, AQP1,
IKBKE, CEP85, MOCS2, C11orf71, GPC5, GOLGB1

Down-regulated or lower (59):
- ABCC3 (ATP binding cassette subfamily C member 3)
- ACSF2 (acyl-CoA synthetase family member 2)
- AKTIP (AKT interacting protein)
- ALOX5AP (arachidonate 5-lipoxygenase activating protein)
- ANKRD12 (ankyrin repeat domain 12)
- ANKRD2 (ankyrin repeat domain 2)
- ASB4 (ankyrin repeat and SOCS box containing 4)
- ATP6V1F (ATPase H+ transporting V1 subunit F)
- ATP8B2 (ATPase phospholipid transporting 8B2)
- BBS7 (Bardet-Biedl syndrome 7)
- BMAL1 (basic helix-loop-helix ARNT like 1)
- BNC2 (basonuclin zinc finger protein 2)
- BORCS6 (BLOC-1 related complex subunit 6)
- C11orf58 (chromosome 11 open reading frame 58)
- C6orf62 (chromosome 6 open reading frame 62)
- CANT1 (calcium activated nucleotidase 1)
- CASKIN2 (CASK interacting protein 2)
- CCDC7 (coiled-coil domain containing 7)
- CCL5 (C-C motif chemokine ligand 5)
- CCNA2 (cyclin A2)
- CD247 (CD247 molecule)
- CD320 (CD320 molecule)
- CD81 (CD81 molecule)
- CHEK1 (checkpoint kinase 1)
- CIAO3 (cytosolic iron-sulfur assembly component 3)
- CLIC1 (CLIC family member 1)
- CLN3 (CLN3 lysosomal/endosomal transmembrane protein, battenin)
- CLSTN1 (calsyntenin 1)
- CRB1 (crumbs cell polarity complex component 1)
- CRK (CRK proto-oncogene, adaptor protein)
- DHRS2 (dehydrogenase/reductase 2)
- DLEC1 (DLEC1 cilia and flagella associated protein)
- DNAH9 (dynein axonemal heavy chain 9)
- ELOB (elongin B)
- EP300 (EP300 lysine acetyltransferase)
- GAPDH (glyceraldehyde-3-phosphate dehydrogenase)
- GUF1 (GTP binding elongation factor GUF1)
- ITGA2 (integrin subunit alpha 2)
- KLHL27 (kelch like family member 27)
- KLHL35 (kelch like family member 35)
- MBNL2 (muscleblind like splicing regulator 2)
- MLEC (malectin)
- MTMR7 (myotubularin related protein 7)
- NQO2 (N-ribosyldihydronicotinamide:quinone dehydrogenase 2)
- NR0B1 (nuclear receptor subfamily 0 group B member 1)
- NRG1 (neuregulin 1)
- PLS1 (plastin 1)
- PLVAP (plasmalemma vesicle associated protein)
- PPP2R3C (protein phosphatase 2 regulatory subunit B''gamma)
- RETREG2 (reticulophagy regulator family member 2)
- RFC2 (replication factor C subunit 2)
- RPL39L (ribosomal protein L39 like)
- SERPINB3 (serpin family B member 3)
- STAT5B (signal transducer and activator of transcription 5B)
- TM4SF1 (transmembrane 4 L six family member 1)
- TMEM109 (transmembrane protein 109)
- ZDHHC6 (zDHHC palmitoyltransferase 6)
- ZNF821 (zinc finger protein 821)
- ZNF83 (zinc finger protein 83)
